CPC006 LOVO 6H-ct-200783-10.0
Homo sapiens, Enrichr library LINCS L1000 Chem Pert

Set type: genes differentially expressed after treatment with a drug or compound
Resource: https://clue.io/

Up-regulated or higher (135):
- AAK1 (AP2 associated kinase 1)
- ACAA2 (acetyl-CoA acyltransferase 2)
- ADAM10 (ADAM metallopeptidase domain 10)
- ADCY2 (adenylate cyclase 2)
- ADGRE5 (adhesion G protein-coupled receptor E5)
- ADH5 (alcohol dehydrogenase 5 (class III), chi polypeptide)
- AKAP13 (A-kinase anchoring protein 13)
- ALDOB (aldolase, fructose-bisphosphate B)
- AMZ2 (archaelysin family metallopeptidase 2)
- ANK1 (ankyrin 1)
- ANKRD12 (ankyrin repeat domain 12)
- APPBP2 (amyloid beta precursor protein binding protein 2)
- ARHGAP32 (Rho GTPase activating protein 32)
- ARHGAP33 (Rho GTPase activating protein 33)
- ARHGEF16 (Rho guanine nucleotide exchange factor 16)
- ASRGL1 (asparaginase and isoaspartyl peptidase 1)
- ATP6V0C (ATPase H+ transporting V0 subunit c)
- BACE1 (beta-secretase 1)
- BCL2 (BCL2 apoptosis regulator)
- BNC2 (basonuclin zinc finger protein 2)
- BOP1 (BOP1 ribosomal biogenesis factor)
- BPESC1 (blepharophimosis, epicanthus inversus and ptosis candidate 1)
- C11orf71 (chromosome 11 open reading frame 71)
- C5 (complement C5)
- CASKIN2 (CASK interacting protein 2)
- CAT (catalase)
- CCDC59 (coiled-coil domain containing 59)
- CD40 (CD40 molecule)
- CD44 (CD44 molecule (IN blood group))
- CD81 (CD81 molecule)
- CDHR1 (cadherin related family member 1)
- CDV3 (CDV3 homolog)
- CENPI (centromere protein I)
- CLEC7A (C-type lectin domain containing 7A)
- CLN3 (CLN3 lysosomal/endosomal transmembrane protein, battenin)
- CNOT6 (CCR4-NOT transcription complex subunit 6)
- CREM (cAMP responsive element modulator)
- CTF1 (cardiotrophin 1)
- CYP2J2 (cytochrome P450 family 2 subfamily J member 2)
- DAP (death associated protein)
- DCT (dopachrome tautomerase)
- DCTN5 (dynactin subunit 5)
- DICER1 (dicer 1, ribonuclease III)
- DNAI2 (dynein axonemal intermediate chain 2)
- DOCK6 (dedicator of cytokinesis 6)
- DSG2 (desmoglein 2)
- DTNB (dystrobrevin beta)
- EAF2 (ELL associated factor 2)
- EDA2R (ectodysplasin A2 receptor)
- EDEM3 (ER degradation enhancing alpha-mannosidase like protein 3)
- EI24 (EI24 autophagy associated transmembrane protein)
- EIF2S1 (eukaryotic translation initiation factor 2 subunit alpha)
- EIF5A (eukaryotic translation initiation factor 5A)
- EP300 (EP300 lysine acetyltransferase)
- EPOR (erythropoietin receptor)
- ERG (ETS transcription factor ERG)
- ERGIC3 (ERGIC and golgi 3)
- ERLIN1 (ER lipid raft associated 1)
- ETHE1 (ETHE1 persulfide dioxygenase)
- FBXL12 (F-box and leucine rich repeat protein 12)
- FEN1 (flap structure-specific endonuclease 1)
- FGF5 (fibroblast growth factor 5)
- FN1 (fibronectin 1)
- GABRR2 (gamma-aminobutyric acid type A receptor subunit rho2)
- GAPDH (glyceraldehyde-3-phosphate dehydrogenase)
- GAR1 (GAR1 ribonucleoprotein)
- GLRX (glutaredoxin)
- GNAT1 (G protein subunit alpha transducin 1)
- GPR22 (G protein-coupled receptor 22)
- GRID2 (glutamate ionotropic receptor delta type subunit 2)
- HBB (hemoglobin subunit beta)
- HDC (histidine decarboxylase)
- HEBP1 (heme binding protein 1)
- HEMK1 (HemK methyltransferase 1, mitochondrial release factors N(5)-glutamine)
- HERC6 (HECT and RLD domain containing E3 ubiquitin protein ligase family member 6)
- HLTF (helicase like transcription factor)
- HSP90B1 (heat shock protein 90 beta family member 1)
- HUNK (hormonally up-regulated Neu-associated kinase)
- IGHM (immunoglobulin heavy constant mu)
- IL27RA (interleukin 27 receptor subunit alpha)
- INVS (inversin)
- KDM4C (lysine demethylase 4C)
- KHK (ketohexokinase)
- L1CAM (L1 cell adhesion molecule)
- LDB1 (LIM domain binding 1)
- LMO4 (LIM domain only 4)
- LSM14A (LSM14A mRNA processing body assembly factor)
- LYRM1 (LYR motif containing 1)
- MARS1 (methionyl-tRNA synthetase 1)
- MEST (mesoderm specific transcript)
- MNAT1 (MNAT1 component of CDK activating kinase)
- NCK1 (NCK adaptor protein 1)
- NOX4 (NADPH oxidase 4)
- NR0B1 (nuclear receptor subfamily 0 group B member 1)
- NR0B2 (nuclear receptor subfamily 0 group B member 2)
- NR2E3 (nuclear receptor subfamily 2 group E member 3)
- ODR4 (odr-4 GPCR localization factor homolog)
- P4HA2 (prolyl 4-hydroxylase subunit alpha 2)
- PARD3 (par-3 family cell polarity regulator)
- PHGDH (phosphoglycerate dehydrogenase)
- PKLR (pyruvate kinase L/R)
- PNMA2 (PNMA family member 2)
- POLD4 (DNA polymerase delta 4, accessory subunit)
- PPARG (peroxisome proliferator activated receptor gamma)
- PPP1R14B (protein phosphatase 1 regulatory inhibitor subunit 14B)
- PRDX1 (peroxiredoxin 1)
- PTK2B (protein tyrosine kinase 2 beta)
- RARB (retinoic acid receptor beta)
- RASGRP2 (RAS guanyl releasing protein 2)
- RENBP (renin binding protein)
- RGS5 (regulator of G protein signaling 5)
- RNF34 (ring finger protein 34)
- RPL18 (ribosomal protein L18)
- SH3BP5 (SH3 domain binding protein 5)
- SLC27A3 (solute carrier family 27 member 3)
- SLC35A1 (solute carrier family 35 member A1)
- SLC52A1 (solute carrier family 52 member 1)
- SMC1A (structural maintenance of chromosomes 1A)
- SOX11 (SRY-box transcription factor 11)
- ST3GAL5 (ST3 beta-galactoside alpha-2,3-sialyltransferase 5)
- ST3GAL6 (ST3 beta-galactoside alpha-2,3-sialyltransferase 6)
- TCERG1 (transcription elongation regulator 1)
- TERF2IP (TERF2 interacting protein)
- TMEM97 (transmembrane protein 97)
- UBE2C (ubiquitin conjugating enzyme E2 C)
- UBQLN2 (ubiquilin 2)
- WNT7A (Wnt family member 7A)
- WSB2 (WD repeat and SOCS box containing 2)
- XK (X-linked Kx blood group antigen, Kell and VPS13A binding protein)
- XPNPEP2 (X-prolyl aminopeptidase 2)
- ZNF10 (zinc finger protein 10)
- ZNF787 (zinc finger protein 787)
- ZNF79 (zinc finger protein 79)
- ZNHIT3 (zinc finger HIT-type containing 3)
- ZNHIT6 (zinc finger HIT-type containing 6)

Down-regulated or lower (74):
ACBD3, ADAMTS7, AKR1C1, ANGEL2, AP1S1, APOC4, ASGR2, ATP5MG, ATRX, CALU, CCK, CCNC, CDK10, CDK18, CDKN1C, CEACAM1, CFAP68, CHIC2, CHMP2B, COPB2, CRB1, CRYZ, CUL4B, CYFIP2, CYP2A7,
DCAF8, DDX19A, DGCR6L, DGKA, DHX38, FBLN2, FBXW10B, FKBP4, GNB1L, GRIN1, HBS1L, HNRNPH2, HS3ST1, ID2, IFT122, IFT74, IL16, INF2, KCNJ12, KIRREL1, L1CAM, L1TD1, LHCGR, LINC00574, MRPL19,
MYBL2, NFKB2, NOP14-AS1, NRAS, NUBP2, OR7A5, PPP2R5D, PSMD10, PTPRF, PWP1, RAG2, RBM6, SESN1, SMNDC1, TALDO1, TANC2, TFDP2, TGFBR2, TNFRSF4, VAV3, XIST, ZNF821, ZNF83, ZNF862
